Set: LJP005 HCC515 24H-neratinib-0.12
Species: Homo sapiens
Database: Enrichr library LINCS L1000 Chem Pert
Set type: genes differentially expressed after treatment with a drug or compound
Resource: https://clue.io/

Up-regulated or higher (82):
- AARS1 (alanyl-tRNA synthetase 1)
- AKR1C1 (aldo-keto reductase family 1 member C1)
- AKR1C2 (aldo-keto reductase family 1 member C2)
- ALDH2 (aldehyde dehydrogenase 2 family member)
- ALOX5 (arachidonate 5-lipoxygenase)
- APOD (apolipoprotein D)
- ARMCX3 (armadillo repeat containing X-linked 3)
- ASNS (asparagine synthetase (glutamine-hydrolyzing))
- ASS1 (argininosuccinate synthase 1)
- ATF4 (activating transcription factor 4)
- ATP6V1D (ATPase H+ transporting V1 subunit D)
- BBLN (bublin coiled coil protein)
- C14orf132 (chromosome 14 open reading frame 132)
- CFB (complement factor B)
- CHAC1 (ChaC glutathione specific gamma-glutamylcyclotransferase 1)
- CHI3L1 (chitinase 3 like 1)
- CLU (clusterin)
- CST3 (cystatin C)
- CSTA (cystatin A)
- CTSA (cathepsin A)
- CYP4B1 (cytochrome P450 family 4 subfamily B member 1)
- DEFB1 (defensin beta 1)
- DSTN (destrin, actin depolymerizing factor)
- EPAS1 (endothelial PAS domain protein 1)
- EPHX1 (epoxide hydrolase 1)
- FGB (fibrinogen beta chain)
- FGG (fibrinogen gamma chain)
- FTH1 (ferritin heavy chain 1)
- GARS1 (glycyl-tRNA synthetase 1)
- GLUL (glutamate-ammonia ligase)
- GRN (granulin precursor)
- GULP1 (GULP PTB domain containing engulfment adaptor 1)
- H2AC6 (H2A clustered histone 6)
- H2BC5 (H2B clustered histone 5)
- HMOX1 (heme oxygenase 1)
- IDH1 (isocitrate dehydrogenase (NADP(+)) 1)
- IL1R1 (interleukin 1 receptor type 1)
- KRT4 (keratin 4)
- KRT5 (keratin 5)
- LAMP2 (lysosome associated membrane protein 2)
- LCN2 (lipocalin 2)
- LGALS3 (galectin 3)
- MB (myoglobin)
- MME (membrane metalloendopeptidase)
- MT1X (metallothionein 1X)
- NEU1 (neuraminidase 1)
- NUPR1 (nuclear protein 1, transcriptional regulator)
- PCK2 (phosphoenolpyruvate carboxykinase 2, mitochondrial)
- PCP4 (Purkinje cell protein 4)
- PECAM1 (platelet and endothelial cell adhesion molecule 1)
- PKIG (cAMP-dependent protein kinase inhibitor gamma)
- PLCB1 (phospholipase C beta 1)
- PROM1 (prominin 1)
- PSAT1 (phosphoserine aminotransferase 1)
- RARRES1 (retinoic acid receptor responder 1)
- RGCC (regulator of cell cycle)
- RPS11 (ribosomal protein S11)
- S100A8 (S100 calcium binding protein A8)
- S100A9 (S100 calcium binding protein A9)
- SARS1 (seryl-tRNA synthetase 1)
- SEL1L3 (SEL1L family member 3)
- SERPINA1 (serpin family A member 1)
- SH3YL1 (SH3 and SYLF domain containing 1)
- SLC15A2 (solute carrier family 15 member 2)
- SLC2A10 (solute carrier family 2 member 10)
- SLC7A11 (solute carrier family 7 member 11)
- SLPI (secretory leukocyte peptidase inhibitor)
- SNHG32 (small nucleolar RNA host gene 32)
- SPON2 (spondin 2)
- STEAP1 (STEAP family member 1)
- SYBU (syntabulin)
- TACSTD2 (tumor associated calcium signal transducer 2)
- TNS1 (tensin 1)
- TRIB3 (tribbles pseudokinase 3)
- TRIM2 (tripartite motif containing 2)
- TSC22D3 (TSC22 domain family member 3)
- TTC39A (tetratricopeptide repeat domain 39A)
- UCHL1 (ubiquitin C-terminal hydrolase L1)
- UGDH (UDP-glucose 6-dehydrogenase)
- VAT1 (vesicle amine transport 1)
- VTCN1 (V-set domain containing T cell activation inhibitor 1)
- XIST (X inactive specific transcript)

Down-regulated or lower (95):
SPDL1, LIG1, MCM3, TK1, CDK1, BUB1, SLCO4A1, CDC45, PCLAF, EZH2, HNRNPAB, ALDH1A3, SUV39H1, IER3, SLC37A4, DUSP6, TNC, INPP4B, RGS2, KIF20A, TRIP13, FABP5, RESF1, AURKA, TYMS,
TTK, DDX3Y, FOSL1, GINS2, RFC2, TOP2A, CDC25A, MCM2, POLA2, HMGB2, RRM2, MAD2L1, RRM1, FEN1, DTL, PRC1, DHFR, HELLS, CDCA4, PPARG, CHEK2, MCM7, CCND1, RNASEH2A, SRSF7,
VRK1, PBK, CDC6, TFF1, BIRC5, ANP32E, IL13RA2, SRSF2, MCM6, GINS1, NASP, CCNA2, YKT6, RFC5, ATAD2, SKP2, KDM5D, MAP7, FANCI, RFC4, TIAM1, SERPINE2, POLE2, PAICS, ARPP19,
PLAT, H2AX, DBF4, NUP205, ZWINT, ITPRID2, TIMELESS, MCM4, BRCA1, RAD51C, CDC20, ASF1B, MCM10, USP7, RPS4Y1, SMC4, RAD51, MCM5, CENPU, UNG
